Gene list: CPC004 VCAP 24H-mycophenolic acid-10.0
Species: Homo sapiens
Database: Enrichr library LINCS L1000 Chem Pert
Set type: genes differentially expressed after treatment with a drug or compound
Resource: https://clue.io/

Up-regulated or higher (36):
- ACTG1 (actin gamma 1)
- ADCYAP1 (adenylate cyclase activating polypeptide 1)
- ANO10 (anoctamin 10)
- APOE (apolipoprotein E)
- ASS1 (argininosuccinate synthase 1)
- ATP2A3 (ATPase sarcoplasmic/endoplasmic reticulum Ca2+ transporting 3)
- ATP5MG (ATP synthase membrane subunit g)
- ATRAID (all-trans retinoic acid induced differentiation factor)
- BMP3 (bone morphogenetic protein 3)
- CA4 (carbonic anhydrase 4)
- CAPN10 (calpain 10)
- CD47 (CD47 molecule)
- CDKN2D (cyclin dependent kinase inhibitor 2D)
- CENPS (centromere protein S)
- CETN1 (centrin 1)
- CHKB (choline kinase beta)
- CNOT4 (CCR4-NOT transcription complex subunit 4)
- DCLK1 (doublecortin like kinase 1)
- DPM3 (dolichyl-phosphate mannosyltransferase subunit 3, regulatory)
- DTL (denticleless E3 ubiquitin protein ligase adapter)
- FBXO11 (F-box protein 11)
- GPER1 (G protein-coupled estrogen receptor 1)
- GRM4 (glutamate metabotropic receptor 4)
- GUCY1B1 (guanylate cyclase 1 soluble subunit beta 1)
- HEBP2 (heme binding protein 2)
- HTR5A (5-hydroxytryptamine receptor 5A)
- IKBKB (inhibitor of nuclear factor kappa B kinase subunit beta)
- IL1B (interleukin 1 beta)
- ITPR1 (inositol 1,4,5-trisphosphate receptor type 1)
- KAZN (kazrin, periplakin interacting protein)
- NRF1 (nuclear respiratory factor 1)
- OPRM1 (opioid receptor mu 1)
- PKP3 (plakophilin 3)
- PROS1 (protein S)
- SLC26A1 (solute carrier family 26 member 1)
- SORBS3 (sorbin and SH3 domain containing 3)

Down-regulated or lower (64):
LHX1, HUS1, CFAP45, CTTN, SMNDC1, CBFA2T2, EI24, DSG2, ATP5F1C, DPP6, NPC1, TENT4A, DTNB, SGF29, FBN1, COPB2, TAF1A, CR2, SHTN1, HUNK, P4HA2, COL5A1, OXCT1, C1orf116, ODR4,
CIZ1, ITGB5, ECPAS, ATXN10, INAVA, NR0B1, LINC00652, LRP10, CD24, RPA2, ITGB4, FKBP4, PRR16, CLTA, BAD, RAD50, CCND2, CNIH1, PHGDH, CA12, DNAJC9, INKA2, ATOSB, DUSP26, NAXD,
CAND1, KAT8, SZRD1, BNIP3L, FGA, ARHGAP28, FLNB, CD4, KATNA1, CD40, CDC23, CCP110, ZNF287, RECK
